CPC015 PHH 24H-deguelin(-)-10.0
Homo sapiens, Enrichr library LINCS L1000 Chem Pert

Set type: genes differentially expressed after treatment with a drug or compound
Resource: https://clue.io/

Up-regulated or higher (59):
ABI2, ALDH9A1, ARHGDIA, ATP6V0C, BEX4, C2CD2L, CCNC, CETN1, COCH, CRBN, CYP2R1, DICER1, DUSP7, EDN1, EID1, EIF4E, GGCX, ICA1, IL13RA1, IRS4, ITGA5, ITGA6, ITGBL1, ITSN2, KCNJ12,
KHK, KLF3-AS1, KRTAP2-4, L1CAM, LAMB4, LINC00472, MBNL1, MLN, NCKAP1, NFKBIB, NPR2, OPRM1, PAH, PARD3, PATZ1, PDE4DIP, PHC1, PKLR, PLCB3, PTBP2, QKI, RREB1, SLC26A1, SLCO5A1, SOX11,
TCF20, TCF3, TEAD3, TGM1, TMEM131L, TMT1A, WNT7A, WSB2, YTHDF2

Down-regulated or lower (114):
- INVS (inversin)
- BMAL1 (basic helix-loop-helix ARNT like 1)
- ERGIC3 (ERGIC and golgi 3)
- ATP2A2 (ATPase sarcoplasmic/endoplasmic reticulum Ca2+ transporting 2)
- MFSD12 (major facilitator superfamily domain containing 12)
- ATP1B1 (ATPase Na+/K+ transporting subunit beta 1)
- ABCA6 (ATP binding cassette subfamily A member 6)
- EPRS1 (glutamyl-prolyl-tRNA synthetase 1)
- BZW2 (basic leucine zipper and W2 domains 2)
- ADAMTS2 (ADAM metallopeptidase with thrombospondin type 1 motif 2)
- CACYBP (calcyclin binding protein)
- HFE (homeostatic iron regulator)
- KCND3 (potassium voltage-gated channel subfamily D member 3)
- ZSCAN18 (zinc finger and SCAN domain containing 18)
- ATP7A (ATPase copper transporting alpha)
- ADAMTS9 (ADAM metallopeptidase with thrombospondin type 1 motif 9)
- NOL3 (nucleolar protein 3)
- GUF1 (GTP binding elongation factor GUF1)
- CANT1 (calcium activated nucleotidase 1)
- KIR3DX1 (killer cell immunoglobulin like receptor, three Ig domains X1 (pseudogene))
- EI24 (EI24 autophagy associated transmembrane protein)
- DPF2 (double PHD fingers 2)
- ZSCAN2 (zinc finger and SCAN domain containing 2)
- CLIC4 (CLIC family member 4)
- KCNG1 (potassium voltage-gated channel modifier subfamily G member 1)
- RNF34 (ring finger protein 34)
- CHN2 (chimerin 2)
- DAP (death associated protein)
- PSMD2 (proteasome 26S subunit ubiquitin receptor, non-ATPase 2)
- CCL18 (C-C motif chemokine ligand 18)
- CORIN (corin, serine peptidase)
- BNC2 (basonuclin zinc finger protein 2)
- TARBP1 (tRNA guanosine 2 -O-methyltransferase TARBP1)
- ZNF862 (zinc finger protein 862)
- CAPRIN2 (caprin family member 2)
- SCAND1 (SCAN domain containing 1)
- EXT2 (exostosin glycosyltransferase 2)
- PHKB (phosphorylase kinase regulatory subunit beta)
- CLCN7 (Cl-/H+ antiporter 7)
- JADE2 (jade family PHD finger 2)
- IQGAP1 (IQ motif containing GTPase activating protein 1)
- F10 (coagulation factor X)
- FBP2 (fructose-bisphosphatase 2)
- PLS1 (plastin 1)
- PLSCR1 (phospholipid scramblase 1)
- DNAH3 (dynein axonemal heavy chain 3)
- RAI14 (retinoic acid induced 14)
- LAT2 (linker for activation of T cells family member 2)
- ICAM3 (intercellular adhesion molecule 3)
- ZDHHC6 (zDHHC palmitoyltransferase 6)
- C6orf62 (chromosome 6 open reading frame 62)
- EFNB3 (ephrin B3)
- EP300 (EP300 lysine acetyltransferase)
- ETF1 (eukaryotic translation termination factor 1)
- TERF2IP (TERF2 interacting protein)
- FIS1 (fission, mitochondrial 1)
- DNAJC9 (DnaJ heat shock protein family (Hsp40) member C9)
- XK (X-linked Kx blood group antigen, Kell and VPS13A binding protein)
- BMP7 (bone morphogenetic protein 7)
- APRT (adenine phosphoribosyltransferase)
- FAM120A (family with sequence similarity 120 member A)
- PRAF2 (PRA1 domain family member 2)
- B3GNT3 (UDP-GlcNAc:betaGal beta-1,3-N-acetylglucosaminyltransferase 3)
- GNB1 (G protein subunit beta 1)
- CBLL1 (Cbl proto-oncogene like 1)
- ARTN (artemin)
- EXOC7 (exocyst complex component 7)
- GRN (granulin precursor)
- CD33 (CD33 molecule)
- KPNA3 (karyopherin subunit alpha 3)
- EMX1 (empty spiracles homeobox 1)
- SGCB (sarcoglycan beta)
- AGL (amylo-alpha-1,6-glucosidase and 4-alpha-glucanotransferase)
- ATF5 (activating transcription factor 5)
- CRB1 (crumbs cell polarity complex component 1)
- CLUL1 (clusterin like 1)
- TGFB1 (transforming growth factor beta 1)
- GNG5 (G protein subunit gamma 5)
- METRN (meteorin, glial cell differentiation regulator)
- PRLH (prolactin releasing hormone)
- CCDC144A (coiled-coil domain containing 144A)
- USP14 (ubiquitin specific peptidase 14)
- TADA3 (transcriptional adaptor 3)
- CDK2 (cyclin dependent kinase 2)
- IFNA2 (interferon alpha 2)
- GM2A (ganglioside GM2 activator)
- DHRS2 (dehydrogenase/reductase 2)
- FXYD5 (FXYD domain containing ion transport regulator 5)
- ABCA5 (ATP binding cassette subfamily A member 5)
- DPYD (dihydropyrimidine dehydrogenase)
- DDR1 (discoidin domain receptor tyrosine kinase 1)
- CDK1 (cyclin dependent kinase 1)
- ADAMTS8 (ADAM metallopeptidase with thrombospondin type 1 motif 8)
- IL17RC (interleukin 17 receptor C)
- NTRK2 (neurotrophic receptor tyrosine kinase 2)
- DPY19L2P2 (DPY19L2 pseudogene 2)
- COL6A2 (collagen type VI alpha 2 chain)
- DSG2 (desmoglein 2)
- KIF17 (kinesin family member 17)
- LHCGR (luteinizing hormone/choriogonadotropin receptor)
- ASPHD1 (aspartate beta-hydroxylase domain containing 1)
- GFAP (glial fibrillary acidic protein)
- KCNH4 (potassium voltage-gated channel subfamily H member 4)
- TXNDC9 (thioredoxin domain containing 9)
- PDPK1 (3-phosphoinositide dependent protein kinase 1)
- SYNGR3 (synaptogyrin 3)
- PSMC6 (proteasome 26S subunit, ATPase 6)
- DPYSL4 (dihydropyrimidinase like 4)
- ASCL1 (achaete-scute family bHLH transcription factor 1)
- ACTC1 (actin alpha cardiac muscle 1)
- ATP6V0A2 (ATPase H+ transporting V0 subunit a2)
- BLCAP (BLCAP apoptosis inducing factor)
- NAXD (NAD(P)HX dehydratase)
- ANXA11 (annexin A11)
